CREB3L2
Homo sapiens, Harmonizome dataset CM4AI KOLF21J CRISPRi Gene Perturbation Atlas

cAMP responsive element binding protein 3-like 2. This gene encodes a member of the oasis bZIP transcription factor family. Members of this family can dimerize but form homodimers only. The encoded protein is a transcriptional activator. Translocations between this gene on chromosome 7 and the gene fused in sarcoma on chromosome 16 can be found in some tumors. Multiple transcript variants encoding different isoforms have been found for this gene. [provided by RefSeq, Dec 2011] (NCBI Entrez Gene Database, 64764)

Set type: gene perturbation
Association: gene-gene perturbation associations by differential expression of gene A following perturbation of gene B
Measurement: gene expression by RNA-seq

Increased expression (256):
SLC5A9 AADACL4 STAG3 MYOM3 C11orf86 SLC9C2 UBE2U C3orf22 C1orf141 OR1L8 CD69 SGPP2 CYP4A11 TBX15 FAM167A IYD XAF1 SERPINA10 CD19 CX3CL1 TXNDC8 TRIM15 OR1A1 TNNI2 CHL1
F2 SOST TWIST1 TPH1 OR5A1 RASGRF1 CACNG3 LOXL4 NLRP11 ASCL2 LPA CCDC87 FGF4 ERAP2 TRIM42 MAGED4 AZGP1 TAS2R19 ZFAND6 MYO16 RTP4 SLC22A9 SLC10A6 EMCN ANGPTL5
UCN FAM240A SPI1 SPEM1 OR2T8 SPRR2A RSPH4A SPATA25 ARMCX5-GPRASP2 SPMIP11 GATA2 GATA5 ST6GALNAC1 ZAR1 KY FAM246C CTXND1 MINDY4B NFILZ CCDC198 VEGFD PLAAT4 PHF24 SPATS1 GBP4
KL NPIPB7 HPR COX7A1 HHEX TBX22 SYCP2 MEP1A FER1L6 HLX CD96 TNFRSF13B OR8D4 CACNA1S NHLRC1 PTH VCX3B ATP2B3 PRR4 RASAL3 C1QL4 RUNX3 MRS2 GDF10 BHLHA9
MAP3K7CL PGM5 GJB6 ALDH3A1 RAD51AP2 SERPINB11 MOS QNG1 ANKRD63 HSPA1L LYPD5 DYDC1 IL36R CAPSL IL25 GAL3ST2 SPATA19 TSPAN19 EREG CT55 ZNF703 EFCAB12 PRM1 WFDC9 DLX1
NTN5 DHH HOPX SIGLEC15 PATE4 C20orf144 CHRNA6 CHI3L2 CCL15 PCDHGA3 SLC52A1 SLC47A2 NIPAL4 GABRR1 HSD11B1 NRIP2 POU2AF1 RSPH10B ABCB1 FAM151A FZD1 ACKR2 DMRTB1 MZB1 OR52N5
LRRC24 CIDEA CYBB EVI2A EPO FITM1 RAD9B TGM6 TMPRSS12 TMEM45B ZBED6 TRPM1 LCP2 PATE3 TMEM150B LRCOL1 EOMES ERMN PLA2G4D CMTM5 HS3ST6 ZNF365 DUSP26 TAPBPL TUBB
DYM RPF1 LPAR4 CYB5R5 MRPL57 TAGLN2 RGS20 GLI4 PCOLCE2 PRSS33 POLR1G BTBD19 OXCT2 CEP170B CDPF1 TMEM255B LITAF MAD1L1 RPS20 SYNRG ATP23 UBC CCDC33 FMNL2 CD24
FGFRL1 FKBP11 BEX1 LHFPL3 TXNIP VRTN KLHDC9 SLC27A3 ANO9 EFTUD2 UNK HDAC10 ATP5MC1 SLC43A2 HNRNPH3 ANXA7 DENND1C HDDC2 BTRC TAF11 TNFSF12 TMEM109 FBXL3 PLK4 FCRL5
HYKK FKBP6 SYCE3 EBF3 BRINP3 ELFN1 SLA ARHGAP4 CLCN1 ECT2L SLC26A7 MRPL53 PPIB VPS26B NT5E WARS1 BEND7 TMSB4X GJA1 UNC119B KLHL36 PLIN5 FZD7 MRPL54 MCUR1
GAPVD1 TECTA GPR156 GTF2E2 MIER3 C1orf122

Decreased expression (142):
- ZNF491 (zinc finger protein 491)
- TMPO (thymopoietin)
- PLPPR4 (phospholipid phosphatase related 4)
- MTTP (microsomal triglyceride transfer protein)
- NUDT19 (nudix hydrolase 19)
- SP140L (SP140 like nuclear body protein)
- UPK1A (uroplakin 1A)
- RMP64 (ribonuclease MRP subunit p64)
- BCAT1 (branched chain amino acid transaminase 1)
- RPAP1 (RNA polymerase II associated protein 1)
- KIF2C (kinesin family member 2C)
- CREB3L2 (cAMP responsive element binding protein 3 like 2)
- SACS (sacsin molecular chaperone)
- EXOSC10 (exosome component 10)
- PLEKHG7 (pleckstrin homology and RhoGEF domain containing G7)
- LCP1 (lymphocyte cytosolic protein 1)
- KLHL34 (kelch like family member 34)
- P2RY8 (P2Y receptor family member 8)
- SLC35D3 (solute carrier family 35 member D3)
- RHOXF1 (Rhox homeobox family member 1)
- PCDHB12 (protocadherin beta 12)
- IRX3 (iroquois homeobox 3)
- NELL1 (neural EGFL like 1)
- CAMK1G (calcium/calmodulin dependent protein kinase IG)
- PLK5 (polo like kinase 5 (inactive))
- PHYHIPL (phytanoyl-CoA 2-hydroxylase interacting protein like)
- LSAMP (limbic system associated membrane protein)
- C11orf87 (chromosome 11 open reading frame 87)
- C19orf38 (chromosome 19 open reading frame 38)
- SKOR2 (SKI family transcriptional corepressor 2)
- ANGPTL7 (angiopoietin like 7)
- CCDC13 (coiled-coil domain containing 13)
- PYDC1 (pyrin domain containing 1)
- MLN (motilin)
- EMILIN1 (elastin microfibril interfacer 1)
- GLIPR1L2 (GLIPR1 like 2)
- TACR2 (tachykinin receptor 2)
- LTB (lymphotoxin beta)
- DUSP8 (dual specificity phosphatase 8)
- CTSF (cathepsin F)
- DNAAF8 (dynein axonemal assembly factor 8)
- CFAP157 (cilia and flagella associated protein 157)
- CSP2 (CS pseudogene 2)
- GPR146 (G protein-coupled receptor 146)
- GJD2 (gap junction protein delta 2)
- CHST5 (carbohydrate sulfotransferase 5)
- EXTL1 (exostosin like glycosyltransferase 1)
- ACTA1 (actin alpha 1, skeletal muscle)
- FCER2 (Fc epsilon receptor II)
- LYG1 (lysozyme g1)
- C11orf91 (chromosome 11 open reading frame 91)
- CDHR4 (cadherin related family member 4)
- C6orf118 (chromosome 6 open reading frame 118)
- NPFF (neuropeptide FF-amide peptide precursor)
- HCN4 (hyperpolarization activated cyclic nucleotide gated potassium channel 4)
- DSC2 (desmocollin 2)
- RBM19 (RNA binding motif protein 19)
- PHC3 (polyhomeotic homolog 3)
- TTN (titin)
- PCDH19 (protocadherin 19)
- TTC21A (tetratricopeptide repeat domain 21A)
- BCL2 (BCL2 apoptosis regulator)
- RENBP (renin binding protein)
- LTB4R (leukotriene B4 receptor)
- OR56A1 (olfactory receptor family 56 subfamily A member 1)
- C7orf78 (chromosome 7 open reading frame 78)
- NTNG2 (netrin G2)
- GPAT3 (glycerol-3-phosphate acyltransferase 3)
- PLCB2 (phospholipase C beta 2)
- PRKAG1 (protein kinase AMP-activated non-catalytic subunit gamma 1)
- ZNF286A (zinc finger protein 286A)
- ESF1 (ESF1 nucleolar pre-rRNA processing protein)
- MPZL3 (myelin protein zero like 3)
- LRP12 (LDL receptor related protein 12)
- CDH26 (cadherin 26)
- DNAJC12 (DnaJ heat shock protein family (Hsp40) member C12)
- RGPD6 (RANBP2 like and GRIP domain containing 6)
- CNTN3 (contactin 3)
- ERCC6 (ERCC excision repair 6, chromatin remodeling factor)
- R3HCC1L (R3H domain and coiled-coil containing 1 like)
- PLCB1 (phospholipase C beta 1)
- TMEM53 (transmembrane protein 53)
- HDAC9 (histone deacetylase 9)
- GALNT1 (polypeptide N-acetylgalactosaminyltransferase 1)
- SLC60A2 (solute carrier family 60 member 2)
- ACSM6 (acyl-CoA synthetase medium chain family member 6)
- RANBP2 (RAN binding protein 2)
- TPRA1 (transmembrane protein adipocyte associated 1)
- COL5A2 (collagen type V alpha 2 chain)
- PIAS4 (protein inhibitor of activated STAT 4)
- ZNF547 (zinc finger protein 547)
- ZNF557 (zinc finger protein 557)
- SMIM18 (small integral membrane protein 18)
- SGIP1 (SH3GL interacting endocytic adaptor 1)
- APCDD1 (APC down-regulated 1)
- UNC5CL (unc-5 family C-terminal like)
- OR2H2 (olfactory receptor family 2 subfamily H member 2)
- NPAP1 (nuclear pore associated protein 1)
- CTR9 (CTR9 component of Paf1/RNA polymerase II complex)
- ZDHHC15 (zDHHC palmitoyltransferase 15)
- LHFPL6 (LHFPL tetraspan subfamily member 6)
- PTPRR (protein tyrosine phosphatase receptor type R)
- SLC26A2 (solute carrier family 26 member 2)
- TBC1D32 (TBC1 domain family member 32)
- IQGAP2 (IQ motif containing GTPase activating protein 2)
- MARCHF7 (membrane associated ring-CH-type finger 7)
- KIF2A (kinesin family member 2A)
- PDCD10 (programmed cell death 10)
- UCK2 (uridine-cytidine kinase 2)
- TMEM102 (transmembrane protein 102)
- ZNF616 (zinc finger protein 616)
- CALU (calumenin)
- SPATA20 (spermatogenesis associated 20)
- CZIB (CXXC motif containing zinc binding protein)
- CHRNA9 (cholinergic receptor nicotinic alpha 9 subunit)
- EYA4 (EYA transcriptional coactivator and phosphatase 4)
- THAP1 (THAP domain containing 1)
- DKK3 (dickkopf Wnt signaling pathway inhibitor 3)
- PRODH (proline dehydrogenase 1)
- RNPEPL1 (arginyl aminopeptidase like 1)
- SLC25A21 (solute carrier family 25 member 21)
- DHX40 (DEAH-box helicase 40)
- ZNF329 (zinc finger protein 329)
- CLN5 (CLN5 lysosomal BMP synthase)
- RHBDD1 (rhomboid domain containing 1)
- ACAD8 (acyl-CoA dehydrogenase family member 8)
- SMARCAL1 (SNF2 related chromatin remodeling annealing helicase 1)
- GPR75-ASB3 (GPR75-ASB3 readthrough)
- MYO3A (myosin IIIA)
- KYAT1 (kynurenine aminotransferase 1)
- SBNO1 (strawberry notch homolog 1)
- DHX16 (DEAH-box helicase 16)
- RCAN2 (regulator of calcineurin 2)
- H2BC13 (H2B clustered histone 13)
- BACH2 (BACH transcriptional regulator 2)
- CHST11 (carbohydrate sulfotransferase 11)
- GTF2IRD2B (GTF2I repeat domain containing 2B)
- OXTR (oxytocin receptor)
- SPATA6L (spermatogenesis associated 6 like)
- LOC124904942 (uncharacterized LOC124904942)
- LAPTM4A (lysosomal protein transmembrane 4 alpha)
- SUCO (SUN domain containing ossification factor)
